Cyclosporin A_A498
Homo sapiens, Harmonizome dataset Tahoe Therapeutics Tahoe 100M Perturbation Atlas

Cyclosporin A perturbation in A498 cell line (Tahoe Therapeutics)

Set type: drug perturbation
Association: gene-drug perturbation associations by differential expression of gene following drug perturbation
Measurement: gene expression by RNA-seq

Increased expression (100):
MYH9, ABCA1, NDRG1, FNDC3B, PABPC1, EEF2, VEGFA, ARRDC3, SMAD3, SEPTIN9, IRS2, NAMPT, GOLGA4, PTPRJ, ZFP36L1, FTH1, TRIO, ZFAND3, ANKRD11, PTBP3, ICAM1, WAC, SERPINE1, BHLHE40, NAV2,
SPTBN1, ITGAV, UGCG, ANKRD33B, TNIP1, APP, DDIT4, SOD2, ATP13A3, MDM2, FLNA, UBE2H, PRRC2C, FAT1, P4HB, CSF1, PTK2, KMT2C, DENND2B, MSN, HUWE1, ABTB2, ZMIZ1, EIF3E, COPA,
COG5, PLEC, RAB1A, STAT3, MBNL2, WDR43, NAP1L1, GFPT1, SBF2, DLG1, MAP3K2, ANKRD10, CHST11, TNRC6A, BIRC6, SHB, DENND4C, RUNX1, ADAM17, RHEB, CLINT1, RAD23B, AVL9, RAD21, CREB3L2,
EML4, FMNL2, HPCAL1, NEDD4, CTBP2, SUB1, BAZ1B, AKT3, ITCH, RALA, TAF15, IBTK, KTN1, GSK3B, ARHGAP26, RB1CC1, MKNK2, CANX, NR3C1, YWHAQ, LAMC1, SQSTM1, LRRFIP2, SEPTIN2, CADM1

Decreased expression (100):
IGFBP3 FRMD4A GPC6 ASPH CP RAI14 TSHZ2 SCD ZC3HAV1 CXCL8 GLIS3 DCBLD2 RIGI EHBP1 IMMP2L PARP14 P3H2 TMSB10 IFIT2 PDE4D RRBP1 BLZF1 IFI44L VCL ZSWIM6
ABL2 HSP90AA1 KIRREL3 STAT1 FAM107B MX1 TFPI2 PBX1 RNF213 EXOC4 HSPA5 SCFD2 BNC2 SP100 IFIT3 RND3 EFNA5 IFI16 DIAPH3 CTSD EGFR SAMD9 RRM2 TFPI TPM4
RAD51B FOSB DGKI EIF2AK2 ARL4C COL8A1 RABGEF1 PTH2R OSMR DIAPH2 SLC5A3 TANC2 XAF1 HLA-E CLMP SPARC OAS2 MMP7 HMGCS1 VIM OAS3 ALCAM BRIP1 EGR1 LGALS3BP
MBD5 IFIH1 INTS6 NABP1 PAPSS2 SPOCK1 BICD1 OXR1 FN1 PRKCA HSP90B1 TENM3 TUT7 ITPR1 RBPMS AHNAK MCL1 TM4SF1 IFI44 S100A11 APOL1 MT2A PREX2 SORCS2 ZNF644
